MEF2A
Homo sapiens, Enrichr library LINCS L1000 CRISPR KO Consensus Sigs

Set type: genes differentially expressed after knockdown, knockout, mutation or overexpression of the named gene
Resource: https://maayanlab.cloud/sigcom-lincs/#/Download

Up-regulated or higher (249):
SCG2, S100A10, TTN, ME2, SLC2A5, GLIPR1, HSD17B12, SLC4A4, PMP2, SH3BGR, TRIM22, CHI3L2, GRIA2, PTP4A1, TSPAN8, PLSCR1, TNS3, WIF1, ID3, KHDRBS3, S100P, TPST2, IFRD1, HS2ST1, SUCLG2,
KBTBD11, PTX3, APLP2, DKK3, NRN1, NOX1, NRCAM, TPD52L1, MT1F, BAMBI, SPRY2, MT1HL1, SCD, P2RX5, SIRPA, TARP, SLC35A3, TOX, MT1M, CACNA1A, PTPRN2, SHOC2, RBM7, LRRC17, CNN3,
CADM1, SNAI2, DNAJB9, FAIM2, LMO4, ALCAM, WASHC4, PPP1R3C, NFASC, LGALS3, ALDH6A1, SCRG1, IFNGR1, CTNNA2, TPD52, SPINK1, BBOX1, IGFBP5, LTBP1, ZDHHC6, ST13, TNFRSF11B, RASGRP3, KLF5, PRSS3,
LPAR1, F3, LMO2, GPX1, CAST, NDUFB5, CTBS, KDM5D, NPY, SERPINB2, GJA1, CEMIP, ASPH, TMEM176A, RNF167, ARPP21, LAMP5, TMEM176B, YWHAH, DYNC1I1, SATB2, BEX1, GATM, PCDH9, EREG,
LXN, PRUNE2, NUPR1, GPRC5B, MS4A3, MFAP3L, ITM2C, SNAP25, CLDND1, NMD3, TCEAL9, SGK1, CDH2, MOCS2, GPM6B, KRT6B, ARL8B, TNNT1, CXCL2, CXCL8, RGCC, MARCKS, EXTL2, PSAT1, GNAI1,
GGH, ITGA2, CHI3L1, RIDA, GALNT1, STX7, GNG11, DLD, LGR5, SH3YL1, IRS2, MAP2K1, SWAP70, FGF13, ABCD3, ARNT2, ASCL1, MET, CLIC4, ACTA1, KRT5, EMP1, ENPP2, SOD2, PTK2,
GFAP, MYBPC1, BET1, ABLIM1, RRS1, MT1X, DNAJA3, FGF1, RGS4, SLC2A10, RAB1A, RND3, SAT1, ADIRF, STK17A, SCG5, IMPA1, HOPX, SELENOT, ARMC1, PDZD8, WEE1, GPR37, ACADM, ID4,
SERP1, NTRK2, TYRP1, LARP6, PLP1, KCNJ2, TSPYL5, TSPAN12, AOC1, CEACAM1, FXYD3, NAMPT, MRPL13, ARHGAP29, ERAP2, PLPP1, ESRP1, CLDN10, FABP7, CHAC1, RHOBTB3, MYO1B, PRKD3, MT1H, VSNL1,
STAG3, SPRED2, TSPAN7, QKI, EIF1AY, CA2, PPP1R16B, PRKACB, RABGGTB, HPGD, MT1G, ADD3, MT1E, AQP4, TBL1XR1, ITGA6, MT3, HAL, WWTR1, PLS3, ID1, CLINT1, CHMP5, PSD3, MMP1,
HACD2, EMX2, TACSTD2, SST, DAAM1, CANX, KRT6A, FAM107A, SEL1L3, RPRD1A, MAP7, DAB2, PAX5, DLG1, IPO13, HMGCS2, NPC2, TGFBI, RSL24D1, CALB1, SULT1C2, TLR4, NEBL, SLC16A1

Down-regulated or lower (244):
ZNF331, MSRB1, G0S2, UBL4A, TIMM22, CCR7, FBP1, MX1, EDF1, JUND, PLXNA1, CES1, SULT1A1, CTBP1, RUNX3, ADH1B, SEMA4C, GPX3, CDC20, NDUFS6, PNPLA6, PLEKHO1, KRT18, CX3CR1, PAK1,
HMG20B, SLIT2, CHFR, TRIP13, FASN, NKX3-1, AOC3, CYTH1, GAS1, FBLN1, GALNT6, ASS1, TMSB15A, AKR1C3, BCAS3, S100A4, EXOC3, GUSB, PIP, ACD, ADGRE2, MTA1, PBX3, DEGS1, MAGEA1,
STAT3, TUBB4B, MX2, HIP1, PRDX2, ASPN, MFAP5, NELFB, ESR1, STXBP2, PBX1, CYP1B1, FZD2, SERPINB6, PAFAH1B3, FCGR2C, PDGFRL, MNT, HOXC6, G6PD, IMPA2, ZNF423, MRPL28, EDNRA, CLIC2,
HERC5, TLE2, SLC19A1, EIF3B, CRABP2, IGFBP1, CTPS1, FCGR2A, HNRNPM, NAPA, PXMP2, LPL, LPCAT1, CRISPLD2, PIM1, SPAG7, CEBPA, IL16, FAAP100, ARHGEF18, NVL, PLAC8, AMIGO2, CSAD, GOLGA8A,
S100A12, C5AR1, RTN1, FABP4, TMEM131L, PRPF4, CPT1A, TBC1D9, SSBP2, GPX4, LSM5, XPO7, PLBD1, MZB1, SULT1A2, QPRT, PSMD4, FAM50A, SERPINF1, RAB20, SLAMF7, POMZP3, CDR2, MAGED1, DALRD3,
RRAGA, TENT5C, CCR2, GAPDH, TBCD, CHRDL1, S100A8, PRR5, PSMC5, MAEA, ATP5F1D, FBLN2, CLEC7A, CCL8, SLC5A6, SYNGR3, UCKL1, OSR2, RRAD, L1CAM, PLIN3, COL10A1, ALDOA, BPHL, ZNF586,
TWF2, APOD, REEP1, PSMA7, LSP1, TXNIP, NXN, NBEA, JCHAIN, ETFB, MAGEA3, ECI1, FCN1, SELENBP1, ALDH7A1, CCL5, ITM2A, DENND1B, FTSJ3, SMCO4, ECPAS, SCGB2A2, MYH11, LSM7, POR,
P4HTM, GNA11, THBS2, ELAC2, LAMA5, OBSL1, TOX3, SLC25A6, CASP10, MAGEA12, MAGEA6, SMC1A, ITGBL1, NCF2, AMDHD2, ATP6AP1, BRD9, AKR1C1, SIDT2, NEFH, AEBP1, BST2, CGA, PPL, IGLL1,
B4GALT3, NCOA3, SLC6A8, NQO2, LOXL1, NID1, EHBP1L1, PLXNC1, NAGK, FGFR1, CYP4B1, PTGIS, AKR1C2, IL7R, SCGB1A1, SIX2, RBL2, RXRA, BUD23, FIS1, AURKB, TFAP2C, POLR2E, GABRE, KCNMB1,
GREM1, ADA, S100A9, ABCG2, MYBL2, FGL2, CD1D, PTGS2, NELL2, CDIPT, MYH10, MAT2A, SLC43A3, SAMHD1, MCOLN1, CDKN1B, IGF1, PRMT1, PCGF2
